Organism: Homo sapiens
Source: Enrichr library LINCS L1000 Chem Pert Consensus Sigs
Set type: genes differentially expressed after treatment with a drug or compound
Resource: https://maayanlab.cloud/sigcom-lincs/#/Download

Up-regulated or higher (245):
TMEM131, TESC, CHST1, IPO13, STAG2, KPNA6, COL6A2, DNAAF1, OXTR, DNMBP, PADI2, MUC4, PDZD8, MBP, MSLN, IFRD1, XPOT, GAS6, RSAD2, NMU, CLK4, UGCG, EVI2A, POU2AF1, NFATC3,
RNF220, SCGB1D2, FKBP11, CBS, IGF1, OAS1, SELENOF, GTF3A, ATP8B1, PELI1, SLC7A11, SEC61B, SHMT2, CLIC5, ETV5, NOTCH2NLA, CYTL1, CHI3L1, ASNS, PODXL, XPNPEP1, ATF4, NXN, NDUFB1, CBX3,
TBL1X, TFR2, LXN, LY6E, UROD, DDX21, CUEDC1, CX3CL1, PTPRE, COXFA4, IFI44L, SPINK1, OAS2, MECOM, ESR1, TLK1, TRIM29, ARHGEF2, COMP, CHAC1, LRRC15, BTAF1, ARG1, INAVA, GNG5,
SCGB2A1, SREK1, PRRC2C, MTMR1, SST, KLK11, KLK10, ZNF160, SLC30A1, PSAT1, RPS17, IKZF1, TGFBR2, GNAS, CLDN3, GOLGA8A, KAZN, SRGN, MUC5B, NUP58, RNF216, MLPH, TM4SF4, WNK1, CXCL8,
CEMIP, PDZK1IP1, IRF7, CHST2, ATP6V1D, SLC35F2, FNDC3A, RUBCNL, MAP4K5, ZBTB18, PEG10, GMPR, SLC1A5, ZFP36L1, SMARCD3, PF4, BCL2L1, ATP6V1B1, ASS1, WT1, TMPRSS3, EPHX1, WWC1, PXMP2, MUC16,
COL10A1, SRPRA, IFI44, RPL36, FAM120A, PLXNC1, FKBP10, MMP7, KLK8, AREG, ACSL5, CXCL12, IFI27, EMX2, CRISP3, HIP1R, ALOX5, RGS1, SLPI, CD82, DEFB1, COL11A1, DOK5, ADGRG2, KLK6,
IFITM2, AMPD3, HSPA13, MICU2, LARP1, F2RL1, MUC5AC, ABCA1, IL1R1, RABGGTB, CREB3L1, SPON1, SEC16A, ZNF512B, INHBB, CXCL14, PNOC, CRELD2, RNASET2, HERPUD1, PHGDH, ZHX2, TIMM9, MINK1, ATXN7,
ARMCX2, ERBIN, ZDHHC6, XBP1, AKR7A2, TRIM44, SLC7A1, RBM38, TFAP2C, ATP2B1, TCN1, CHD9, ARF4, TFRC, KRT23, CNIH1, CXCL2, OASL, MX1, IFIT3, PAEP, SMAD1, LYPD1, PTX3, WNT5B,
MYRF, IGFBP4, MGLL, USP22, UXT, CKAP4, TNFRSF10B, DKK1, TMEM158, VDR, PABPC4, BCAM, EPYC, MX2, WDTC1, SPTBN2, BCAT1, GOLGA8H, IFITM1, PRG2, TRIM8, SNAI2, MTHFD2, PCSK1N, HAL,
AGRN, EGR3, CA12, NAP1L1, HOMER1, PDGFA, TGFB1I1, STK10, GREB1, GYPC, COL18A1, MICAL2, CA2, CCN4, TM9SF3, LCN2, CLEC2B, PLEKHM1, DDX42, C2CD5

Down-regulated or lower (244):
CPD, CDC37, PALLD, TPD52L1, NR1H3, EGLN3, ME2, GSTA4, CDH3, EPHA3, PGD, STUB1, LUM, TMEM14A, CDO1, LIMA1, GRIA2, CSRP1, ZNF586, NOVA1, ITGB2, CD8A, GRK5, CANT1, MAOA,
RND3, ECHDC1, ADAMDEC1, FHL1, MKNK1, CD81, PFKP, SRC, MAGEA12, CRIP1, ARL6IP5, DIXDC1, KYNU, NT5DC2, KDM5D, COLEC12, DEPP1, GZMB, PERP, HOMER3, GPX3, BEX1, RIMS3, FBP1, TSPAN8,
TSPYL5, AKAP12, AGR2, GZMK, TNC, MMP9, PGAM1, CST3, RPS4Y1, RHOB, S100A10, EIF1AY, PLP1, GMPR2, CLDND1, RMND1, FYB1, IRF6, SPARCL1, IL32, HTATIP2, CTSZ, SNX10, FLT3, MEX3D,
CD2, PI3, ANXA2, CSGALNACT1, IGFBP5, SPRED2, MALL, BAD, CXCL5, EFEMP1, SYNM, NUSAP1, SLC39A6, NDRG4, BEX4, CCL5, NAA15, ALDH1A1, GUCY1A1, NME3, INSIG2, KLRK1, CAPG, LCK, SRPK2,
CNN3, MGST3, MMP12, TPD52, ANGPT1, PSD3, CXCL13, IGFBP6, CLU, TIMM13, MAGEA4, CBX1, FAM13A, ITGAV, CITED2, SERPINB6, PDAP1, LAMA4, MLLT11, FSD1, CD3D, PRF1, SYNPO, ANXA6, JAM3,
PLAAT3, SERPINB2, CFD, CSRP2, RETSAT, DHRS3, CDK6, SYNGR3, KRT19, AKR1A1, CRYBG1, FN1, EIF5A, RGS5, YWHAZ, ENO2, CENPX, IFI30, GPRC5A, DSTN, CBLB, GLIPR1, RETREG1, MAP7, CAV2,
CEACAM6, RAB29, MAGEA3, CAV1, LRRC1, LGALS1, GNA14, MCAM, STMN2, ADGRL2, HILPDA, HOPX, MGP, NEFH, PLA2G2A, CYB5A, ACKR3, IDH1, PFDN6, IER3, CSTA, MAGEA6, MAGEB2, COG5, PDCD2,
MCOLN1, RNF128, NDRG1, SLC16A1, RARRES1, GM2A, ID1, BCL11B, PSAP, PTHLH, CCL19, FNDC3B, TBX3, CDK5, TSPAN13, WWTR1, NHERF1, TULP4, ANGPTL4, GZMA, CTSC, GATM, MAP3K5, S100A14, TMEM135,
CHEK2, GLUL, NME4, ATP6V1B2, SAT1, NTS, ADA, PLCB1, PLPP1, MXRA7, FBN2, SELENOT, PMP22, SCPEP1, NR2F1, APMAP, TCAF1, PRKAR2B, GANAB, NDN, TOX3, CDC42, GNLY, ATP6V0E2, PBX3,
GPRASP1, UST, DNAJB6, CHMP4A, CPE, CYP26B1, ARPC1B, ABCA8, ACOT7, CD9, TPM2, ROBO1, HNRNPL, SFRP1, ALDH1A3, AMACR, IMPA2, BMP2, RAD23B

Gene list: HTS-12264SC
